Organism: Homo sapiens
Source: Enrichr library RummaGEO DrugPerturbations 2025
Set type: genes differentially expressed after treatment with a drug or compound
Resource: https://rummageo.com/

Up-regulated or higher (1654):
A2M, A4GALT, AAGAB, AAK1, ABCA12, ABCA3, ABCA6, ABCA7, ABCC10, ABCC9, ABCD2, ABCF2, ABCF2-H2BK1, ABHD13, ABR, ABRACL, ACADM, ACADSB, ACADVL, ACAP1, ACCSL, ACER2, ACHE, ACOX1, ACOXL,
ACSS3, ACTN1, ACVR1, ADA, ADAM22, ADAM8, ADAMDEC1, ADAMTSL1, ADAT1, ADCY6, ADCY9, ADGRA3, ADGRD1, ADGRE1, ADGRG5, ADGRG6, ADGRL2, ADTRP, AEBP2, AEN, AFAP1L2, AFDN, AGAP1, AGL, AGPAT4,
AGPS, AHCYL2, AHNAK, AHRR, AIM2, AJAP1, AK3, AK9, AKAP11, AKAP13, AKAP6, AKIP1, AKIRIN1, AKR1C1, AKR1C3, ALDH1L1, ALDH2, ALDH9A1, ALPK1, AMER1, AMIGO1, AMMECR1L, AMOTL2, AMPD3, ANAPC7,
ANGEL2, ANK1, ANK3, ANKFY1, ANKRD13C, ANKRD29, ANKRD30A, ANKRD33B, ANKRD44, ANKRD50, ANKRD52, ANO10, ANO3, ANO5, ANOS1, ANTXR2, ANXA1, ANXA4, ANXA7, AP1G2, AP4S1, AP5M1, APBA3, APELA, APOL6,
AQP9, ARAP1, ARF3, ARFGEF1, ARFGEF2, ARHGAP20, ARHGAP23, ARHGAP26, ARHGAP31, ARHGAP45, ARHGAP9, ARHGEF11, ARHGEF3, ARHGEF6, ARID1B, ARL17B, ARMC8, ARMCX2, ARMCX5, ARMH3, ARPC2, ARRB1, ARSD, ARTN, ASAH2B,
ASB2, ASCC3, ASF1A, ASPA, ASPH, ATAD2B, ATE1, ATF7IP, ATF7IP2, ATG5, ATL1, ATMIN, ATOSA, ATP10D, ATP13A1, ATP1B1, ATP2A3, ATP6V0E1, ATP9A, ATXN7L2, AVPR1A, B2M, BACC1, BACE2, BASP1,
BAX, BAZ1A, BAZ2B, BBOX1, BCAP29, BCAS3, BCL11B, BCL2L1, BCL2L11, BCL3, BCL9, BCL9L, BCLAF1, BEND4, BEX2, BIRC2, BIRC3, BMAL2, BMF, BMP2, BMP2K, BMP5, BMP6, BORCS5, BRAF,
BRMS1L, BTBD10, BTBD3, BTBD9, BTG2, BTN2A2, BZW1, C14orf132, C1orf54, C2CD4D, C6orf120, C6orf58, CA4, CACNA1D, CACNA1E, CACNA2D1, CACNB2, CACNG3, CADPS2, CALCOCO1, CALCRL, CALHM2, CALM2, CALN1, CAMTA2,
CAPN2, CARD16, CARD6, CARD8, CARMIL1, CASD1, CASK, CASP1, CASP4, CAVIN2, CAVIN3, CBLN2, CC2D1B, CCDC88B, CCL22, CCNA1, CCND1, CCR7, CCR8, CCSAP, CCSER2, CD164, CD200, CD274, CD28,
CD38, CD40, CD44, CD59, CD6, CD80, CD82, CD84, CD86, CD9, CD93, CDC37L1, CDC40, CDC42BPA, CDC42BPB, CDH11, CDH2, CDK17, CDK18, CDPF1, CEMIP2, CEP135, CEP164, CERS4, CERS6,
CES5A, CFAP47, CFAP57, CFLAR, CHD3, CHDH, CHEK2, CHIC1, CHPF2, CHRM3, CHST12, CHST15, CHURC1, CIITA, CILK1, CIPC, CIRBP, CLCN7, CLDN14, CLDN16, CLEC17A, CLEC2D, CLIC2, CLIC6, CLN5,
CLNK, CLUH, CMBL, CMTM6, CMTR2, CNKSR2, CNKSR3, CNN3, CNTLN, CNTN5, CNTNAP1, CNTNAP4, COL19A1, COL21A1, COL5A3, COL8A1, COLEC10, CORO1B, CPA2, CPA4, CPEB2, CPEB4, CPM, CPNE5, CPNE8,
CPT1A, CPXCR1, CPXM1, CREBL2, CRELD1, CRIM1, CRISP3, CROT, CRYBG1, CRYBG3, CRYZ, CRYZL2P-SEC16B, CSAG1, CSAG3, CSF1, CSMD1, CSNK1G1, CSNK1G3, CSRNP1, CSRNP2, CSRNP3, CST3, CT45A1, CT45A10, CTAG2,
CTBP2, CTC1, CTNND1, CTNND2, CTNS, CTR9, CTSA, CTSH, CTSO, CTSS, CTTNBP2NL, CXCL10, CXCL14, CYB561A3, CYB5D1, CYB5R2, CYBB, CYBRD1, CYLD, CYP1B1, CYP2J2, CYP2S1, CYP4V2, CYP4X1, CYS1,
CYTH1, CYTL1, DAAM1, DAAM2, DAPK1, DCAF4L2, DCAF8, DCAF8L1, DDHD1, DDI2, DDO, DDR2, DDX23, DDX27, DDX3X, DDX47, DDX5, DDX52, DDX60, DENND1C, DENND2B, DENND4A, DENND4C, DEPP1, DERL2,
DGCR8, DGKB, DGKI, DGLUCY, DHFR2, DHX29, DHX36, DHX9, DICER1, DIDO1, DIP2B, DLC1, DLG1, DLGAP1, DLGAP2, DLGAP4, DLK2, DMD, DMRT2, DMRTA1, DNAH17, DNAH9, DNAI3, DNAJA1, DNAJB6,
DNAJC10, DNMT3A, DOCK10, DOCK11, DOCK2, DOCK5, DOCK8, DOCK9, DOP1A, DPH3, DRAM1, DRG2, DSC3, DSE, DST, DTX3L, DTX4, DUS4L-BCAP29, DUSP10, DUSP22, DUSP4, DUSP5, DYNLL1, DYNLT3, DZIP1,
DZIP3, ECHDC1, ECHDC2, EDA2R, EDIL3, EEF1A2, EFCAB14, EFR3A, EHBP1, EHD3, EHHADH, EIF2AK3, EIF4A2, EIF4E2, EIF4G2, EIF5, ELAC2, ELAVL4, ELF3, ELK4, ELL2, ELOA, EMC10, EMILIN2, EML1,
EML5, EMX1, ENTPD1, EPG5, EPHB1, EPHX2, EPM2AIP1, EPS15, EPS8, ERCC6, ESAM, ETFDH, ETV1, ETV6, EVC, EXOC2, EXTL2, EYA4, F13A1, F5, FAABTP, FAM120B, FAM133A, FAM135A, FAM13B,
FAM169A, FAM171B, FAM174B, FAM217B, FAM246C, FAM78B, FAM90A12, FANCL, FAR2, FASN, FASTKD1, FASTKD5, FAT1, FAT2, FAT4, FATE1, FBH1, FBN1, FBN2, FBXO22, FERMT1, FGD6, FGF13, FGR, FHAD1,
FHIP1A, FHL2, FIG4, FKRP, FLG, FLNA, FLVCR2, FMNL3, FN1, FNDC3A, FOXA2, FOXE1, FOXN1, FOXO3, FOXO3B, FOXP1, FPGT, FREM1, FRK, FRMD4A, FRMPD2, FSCN1, FSD1L, FSTL3, FSTL5,
FUBP1, FUNDC1, FUT4, FXYD2, GABARAP, GABRA3, GABRA4, GABRA5, GABRB2, GABRG2, GABRG3, GABRQ, GADD45A, GAGE2A, GAK, GALNT15, GBA3, GBP1, GBP4, GBP5, GCGR, GCNT1, GDPGP1, GFM1, GHR,
GHRL, GIMAP4, GLDC, GLIS3, GLRX2, GLS2, GNAQ, GNG11, GNG12, GNL3L, GNS, GOPC, GOSR1, GPAT3, GPC4, GPHN, GPR132, GPR137B, GPR15, GPR153, GPR39, GPRASP2, GPS2, GRAMD1B, GRIA3,
GRIK3, GRIK4, GRIN2A, GRK3, GSK3B, GSPT2, GSTK1, GTF3C6, GTPBP4, GUCY1A1, GUCY1B1, GXYLT1, H2BC4, H3C7, HAAO, HACD4, HAPLN3, HARS1, HBE1, HBG2, HCAR2, HCLS1, HCN4, HDGFL1, HELB,
HEPH, HERC6, HES2, HEXIM1, HFE, HIF1AN, HIGD1A, HIVEP1, HLA-DMA, HLA-DMB, HLA-DOA, HLF, HMCN1, HMSD, HNF1B, HNF4G, HNRNPLL, HOOK1, HR, HRNR, HS3ST1, HS3ST3B1, HS6ST3, HSPA12A, HSPA1A,
HSPA8, HSPH1, HTR1D, HTR1F, HTRA3, ICE1, ICOS, ICOSLG, IDH1, IDS, IER3, IER5, IFI27, IFI6, IFIH1, IFIT1, IFIT3, IFIT5, IFNG, IGF2R, IGFLR1, IKBKB, IKBKE, IKZF3, IL17RB,
IL18, IL18BP, IL1B, IL1R1, IL1R2, IL21R, IL27, IL2RA, IL3RA, IL4I1, ILDR1, IMPACT, INKA2, INPP1, INPP4B, INPP5K, INTS3, INTS6, IPCEF1, IQSEC1, IRAK1BP1, IRAK4, IRF4, IRF6, IRF9,
IRGQ, ISCU, ISX, ITGA1, ITGA5, ITGAM, ITGB8, ITIH5, ITM2B, ITPR1, IVL, JADE2, JAG1, JAK2, JAK3, JAKMIP2, JPH4, JRK, JUP, KALRN, KANSL1L, KATNIP, KAZN, KBTBD8, KCNC4,
KCND2, KCNH8, KCNJ2, KCNK13, KCNK5, KCNMA1, KCNMB1, KCNN4, KCNQ1, KDELR2, KDM2B, KDM4C, KDM6B, KHDRBS3, KIAA0753, KIAA1217, KIAA1671, KIF1C, KIF26B, KIF3A, KIF3B, KIF5C, KIFBP, KLC3, KLF8,
KLHL9, KMT2D, KMT5B, KPNA3, KRABD5, KRT16, KRT7, KRTAP17-1, KRTAP29-1, KSR1, KYNU, L3MBTL2, LAD1, LAG3, LAMA1, LAMC2, LAMP1, LANCL3, LARP4, LATS1, LCE1B, LCE1E, LCE1F, LDB2, LEF1,
LEPROT, LGALS3BP, LIG4, LIMA1, LINGO2, LLPH, LMO3, LOC102724428, LPCAT1, LPL, LRCH1, LRCH3, LRFN5, LRIG3, LRRK2, LTV1, LY6D, LY75-CD302, LZTR1, LZTS1, MAB21L3, MACC1, MACF1, MAGEA1, MAGEA12,
MAGEA3, MAGEA6, MAGEA9, MAGEC1, MAGEC2, MAGEC3, MAGED1, MALRD1, MALT1, MAML2, MAN2C1, MANEA, MAP1B, MAP2K4, MAP3K12, MAP3K14, MAP3K20, MAP3K4, MAP3K5, MAP7D2, MAP9, MAPK10, MAPKBP1, MARCO, MARK1,
MARS2, MARVELD1, MAST4, MAT1A, MAT2A, MAT2B, MAU2, MBOAT2, MBTPS1, MCAM, MCC, MCL1, MCM9, MCOLN2, MCRIP1, MCTP2, MDGA1, MDM2, MEAF6, MED12, MED17, MED19, MED23, MED28, MEI4,
MEOX1, MEST, MFAP5, MFGE8, MGLL, MGST3, MIA3, MICAL1, MICU2, MINK1, MKNK2, MLKL, MLLT3, MMAA, MMP16, MMP23B, MNDA, MOB1B, MOB3B, MOCS1, MON2, MOXD1, MPP3, MPRIP, MREG,
MRTFA, MS4A1, MSRB3, MT1X, MT2A, MTA2, MTERF4, MTMR4, MTMR9, MUC15, MUC16, MVP, MX1, MX2, MYBBP1A, MYD88, MYEOV, MYH6, MYH7, MYO10, MYO16, MYO18B, MYO1E, MYO3B, MYO5A,
MYO6, MYO9B, NAA11, NAA40, NAALADL2, NAP1L3, NAV2, NBEA, NBEAL2, NBPF19, NCALD, NCAPG, NCKAP1, NCKAP1L, NCKAP5, NCOA1, NCOA5, NCOA7, NCOR1, NCR2, NDEL1, NDFIP1, NDNF, NDRG1, NDST4,
NDUFAF4, NECAP2, NEDD1, NEDD4L, NEDD9, NEO1, NEU3, NEURL4, NEUROG2, NFIB, NFKB2, NFKBIA, NFRKB, NIBAN1, NIT2, NKAIN2, NLRC5, NLRP2, NLRP5, NOL4, NOL4L, NOL6, NOL9, NOP9, NOTCH1,
NOTCH2, NPDC1, NPL, NPNT, NQO1, NR2F2, NR6A1, NRG2, NRP1, NRXN3, NT5DC1, NTPCR, NTRK2, NWD2, NXF3, OAS3, OCA2, OFD1, OGDHL, OGFOD1, OGFRL1, OLAH, OR2T2, OR2V1, OR51B4,
OSTM1, OTUD4, OXTR, PABPC4L, PACSIN1, PAFAH1B1, PAG1, PAGE5, PALM, PARD3, PARD6G, PARN, PARP10, PARP12, PARP14, PARP8, PARP9, PATJ, PAX9, PBRM1, PBX3, PBXIP1, PCDH10, PCDH18, PCDHB16,
PCDHGA10, PCDHGA6, PCDHGB2, PCDHGB5, PCDHGB6, PCDHGC3, PCGF2, PCMTD1, PCNX1, PCNX3, PCSK7, PDCD1LG2, PDCD2, PDE10A, PDE4B, PDE4D, PDGFC, PDGFRB, PDLIM4, PDLIM5, PEA15, PER3, PEX5L, PGA5, PGGT1B,
PHF1, PHF11, PHKB, PHLPP2, PI4KB, PIAS2, PIEZO2, PIGM, PIK3C2B, PIK3R3, PIKFYVE, PIP4K2C, PIP5K1B, PITPNA, PKHD1L1, PKN1, PLA1A, PLAAT3, PLAU, PLD2, PLEK, PLEKHG1, PLEKHG2, PLEKHG3, PLEKHM1,
PLEKHO1, PLEKHO2, PLGRKT, PLIN2, PLK2, PLK3, PLOD2, PLPP3, PLPP6, PLRG1, PLS3, PLSCR1, PLSCR3, PLXNA1, PLXNA4, PLXNB1, PM20D1, PMPCB, PNKD, PNPLA4, POF1B, POGLUT1, POLR3B, POMC, POMGNT1,
POU2F3, POU3F1, PPARG, PPFIBP1, PPHLN1, PPIL2, PPIL4, PPP1R12A, PPP1R9B, PPP2R1B, PPP2R2C, PPP4R3C, PPP4R4, PRDM1, PRDM2, PREPL, PRICKLE2, PRKAA1, PRKAB1, PRKAG1, PRKCB, PRKCSH, PRL, PRLR, PRPF40B,
PRR13, PRR14L, PRRT3, PRRX1, PRSS50, PSD3, PSEN1, PSEN2, PSMD6, PSME2, PTGER4, PTGR1, PTGS2, PTK2B, PTPN14, PTPRD, PTPRE, PTPRG, PTPRK, PTPRM, PYDC1, PYHIN1, QRSL1, RAB21, RAB29,
RAB3GAP2, RAB5B, RAB9A, RABEP1, RABGAP1L, RABIF, RALGAPA1, RALGAPA2, RALGAPB, RANBP2, RANBP6, RASAL3, RASGRP1, RASGRP3, RASSF4, RASSF6, RB1, RBBP9, RBM19, RBM4, RBMS3, RBMXL1, RCAN1, RCBTB2, RCL1,
RCN1, RDX, REPS1, REV3L, RFFL, RFTN1, RFX5, RGPD6, RGS16, RGS20, RHOQ, RIC1, RIGI, RIMBP2, RIMS2, RIPK1, RIPK3, RIPK4, RND3, RNF115, RNF121, RNF152, RNF180, RNF19B, RNF213,
RNF38, RO60, ROBO1, ROBO2, RORA, RORB, RPAP2, RPAP3, RPL22L1, RPS27L, RPS6KA6, RRAGA, RRAGB, RRM2B, RRN3, RSU1, RTTN, RUBCN, RUNX3, RWDD1, RXYLT1, S100A2, S100A6, SAMD12, SAMD5,
SAMD9, SAMD9L, SARM1, SASH1, SASH3, SCAF8, SCARF1, SCD5, SCGB1D1, SCLY, SCN3A, SCO1, SCO2, SCYL2, SDC4, SDR42E1, SEC14L3, SELENOM, SELENOP, SEMA3D, SEMA3E, SEMA4C, SEMA5A, SEMA6A, SENP6,
SEPTIN1, SEPTIN10, SERINC1, SERINC2, SERPINA4, SERPINB1, SERPINB10, SERPINB2, SERPINB8, SESN1, SESN3, SFPQ, SFT2D1, SGCB, SGCZ, SGMS1, SGMS2, SGPP2, SH3BGRL, SH3TC1, SHC3, SHROOM3, SIDT1, SIDT2, SIN3B,
SIRAL1, SIRPG, SIX3, SLAMF1, SLC12A7, SLC16A5, SLC16A7, SLC1A1, SLC25A21, SLC25A44, SLC25A46, SLC26A2, SLC26A9, SLC29A3, SLC2A6, SLC2A9, SLC35D2, SLC38A9, SLC43A2, SLC4A3, SLC5A6, SLC6A4, SLC7A2, SLC7A6, SLC9A2,
SLCO2A1, SLCO2B1, SLCO5A1, SLFN11, SLFN12, SLFN13, SLFN5, SLIT3, SLITRK1, SLITRK4, SLITRK5, SLITRK6, SMAD1, SMAD3, SMAD5, SMARCA1, SMARCA2, SMARCD1, SMARCE1, SMCR8, SMG5, SMIM14, SMIM22, SMIM30, SMIM38,
SMOC2, SNAP23, SNN, SNTB1, SNX11, SNX19, SNX29, SOCS1, SOCS2, SOCS4, SOCS6, SOD2, SORT1, SOS1, SOX13, SOX18, SOX4, SOX5, SOX9, SP100, SPANXA2, SPATA18, SPATS2, SPECC1, SPIC,
SPIN3, SPINK5, SPOCK2, SPPL2A, SPRY4, SPRYD4, SRC, SREK1IP1, SRGAP1, SRSF1, SRSF6, SRSF8, SSTR2, SSX1, ST3GAL2, ST3GAL6, STAC, STAP2, STAT1, STAT2, STAT5A, STAT6, STEAP2, STING1, STK32B,
STK36, STK39, STK4, STRA6, STX11, STX7, STXBP5, STXBP6, SULF2, SUSD6, SV2A, SVIL, SVIP, SWAP70, SWT1, SYNE1, SYNE3, SYNPO, SYS1, SYT12, SYTL2, TACC1, TAF13, TAF7, TAGLN3,
TANK, TAPBPL, TARS3, TAS2R46, TASL, TBC1D30, TBC1D4, TBC1D8B, TBCK, TBK1, TBPL1, TBX15, TBX22, TBXAS1, TCEAL9, TCF7, TCL1A, TCTA, TDO2, TDRD12, TEAD1, TEKT4, TENM2, TENM3, TENT5A,
TEP1, TESPA1, TEX9, TFAP2B, TFCP2, TFEB, TFPI2, TGOLN2, THEM4, THEM5, THEMIS, THEMIS2, TIAM1, TIGAR, TIMM22, TIMP1, TIRAP, TJP2, TLE4, TLL2, TLN2, TM7SF3, TMC6, TMEM100, TMEM106A,
TMEM106B, TMEM131L, TMEM138, TMEM140, TMEM150C, TMEM165, TMEM178B, TMEM244, TMEM273, TMEM50A, TMEM87B, TMEM9B, TMOD2, TMPPE, TMT1A, TNFAIP2, TNFAIP3, TNFRSF10B, TNFRSF14, TNFRSF21, TNFRSF8, TNFSF4, TNIP2, TNIP3, TNNC1,
TNNI1, TOM1L1, TOM1L2, TOP1, TP53, TPCN1, TPMT, TPO, TPRG1, TPRG1L, TRAF1, TRAF3, TRAF3IP2, TRAF3IP3, TRAFD1, TRAK2, TRANK1, TRAPPC10, TRAPPC12, TRAPPC14, TRIB1, TRIM13, TRIM2, TRIM22, TRIM35,
TRIM38, TRIM41, TRIM44, TRIM48, TRIM49B, TRIM52, TRIM55, TRIM6-TRIM34, TRIM61, TRIM62, TRIM8, TRMT5, TRPV2, TSC2, TSHZ2, TSLIG3B, TSPAN11, TSPAN12, TSPYL1, TSPYL4, TSPYL5, TTC5, TTF2, TTLL7, TTPAL,
TTYH2, TUBB2A, TULP4, TUSC3, TVP23B, TYK2, TYRP1, TYW3, UBA7, UBE2G2, UBE2Z, UBLCP1, UBR1, UGT1A10, UGT2A3, UGT2B17, UHMK1, UNC119, UNC13B, UPB1, USB1, USP15, USP34, USP40, USP45,
USP54, UTP14A, UTP20, UTRN, VAMP5, VANGL2, VASH1, VCAM1, VCAN, VCX, VIM, VMA12, VNN2, VPS13B, VPS13C, VPS13D, VPS33A, VPS35L, VPS36, VPS45, VPS53, VRK2, VWCE, VWDE, WAPL,
WASHC2A, WDFY2, WDFY3, WDR11, WDR77, WDR81, WDR91, WFDC2, WTAP, WWTR1, XAF1, XIAP, XIRP1, XIRP2, XK, XPC, XRRA1, YBEY, YPEL5, ZBED5, ZBTB20, ZBTB24, ZBTB33, ZBTB38, ZBTB4,
ZBTB46, ZC3H12A, ZC3H12C, ZC3H12D, ZC3H14, ZDHHC14, ZDHHC21, ZFAND4, ZFC3H1, ZFHX2, ZFP30, ZFYVE26, ZIM3, ZMAT3, ZMIZ2, ZNF160, ZNF175, ZNF197, ZNF205, ZNF211, ZNF214, ZNF223, ZNF224, ZNF227, ZNF234,
ZNF24, ZNF254, ZNF260, ZNF267, ZNF274, ZNF28, ZNF281, ZNF283, ZNF286A, ZNF287, ZNF302, ZNF322, ZNF331, ZNF33B, ZNF35, ZNF350, ZNF37A, ZNF382, ZNF385A, ZNF43, ZNF432, ZNF460, ZNF462, ZNF480, ZNF490,
ZNF501, ZNF506, ZNF512B, ZNF518B, ZNF521, ZNF540, ZNF544, ZNF561, ZNF585A, ZNF585B, ZNF587, ZNF600, ZNF610, ZNF611, ZNF613, ZNF614, ZNF615, ZNF616, ZNF626, ZNF638, ZNF641, ZNF658, ZNF681, ZNF697, ZNF708,
ZNF711, ZNF737, ZNF746, ZNF761, ZNF765, ZNF766, ZNF772, ZNF776, ZNF778, ZNF780A, ZNF780B, ZNF786, ZNF804A, ZNF808, ZNF81, ZNF813, ZNF816, ZNF827, ZNF845, ZNFX1, ZNHIT2, ZNHIT6, ZSCAN23, ZSCAN26, ZSCAN9,
ZSWIM8, ZUP1, ZYG11A, ZZEF1

Down-regulated or lower (868):
CREB5 STRADB HMGA1 INSIG2 VEGFA CDC25B POLD1 ARHGAP11A PM20D2 MYBL2 UTY DIAPH3 NETO1 PGAM4 BAG3 PWWP2B DENND2D MKI67 DOT1L CENPL TMEM106C SNRPA SLC25A37 GAPVD1 NACC2
NSMF ANKRD13B MCM7 ENO2 DDIT3 ECE1 NRARP PRIM1 SH3D19 REEP2 RSL24D1 GNG10 LYPD6B WDHD1 MIMS1 SREBF1 RCCD1 PCDHA6 CDK5R1 TCEA1 ID2 FZD5 ZDHHC20 SLC26A6 ANP32E
SSTR3 TEX30 CLMN STIL ING1 MORF4L2 REPS1 PRNP CUX1 ZWILCH DLGAP5 AK2 NRCAM PDXK KIF11 ABHD14B RHNO1 NIPSNAP2 PRXL2A EMB NFXL1 RASA4 INTS13 GJD3 DNA2
TMPRSS3 MYCBP2 LYL1 POLE3 CHEK1 KDM4B ANKRD27 FMNL2 UBTD2 SLBP FAM8A1 MIB1 UBE2E1 VGLL4 COLGALT1 TGFBR3 KCTD12 SQLE NSD2 EVL GNAI3 MCMBP LMNB1 DNMBP WDR76
CENPF ZGRF1 PLEKHA2 EIF4A3 OPN3 EIF4H AGTPBP1 DDX41 FANCD2 FAM107B CCNG2 BUB1B-PAK6 IRF8 SSR1 MZB1 PCNA FANCC SDCBP RMI1 SLC7A7 NT5DC2 HTR3A IL16 GPR157 MPST
COL4A4 ICAM2 TPX2 HAUS2 DNMT1 E2F8 LGALSL RNF168 PIK3R6 XYLT1 VLDLR ARHGAP9 ASAH1 TAF4B KLHL36 ATAD2 SH3RF3 RASA3 NMT2 PDCD4 DNAJC1 ERI1 UHRF1 CR2 PEX6
PMAIP1 BRI3BP IPO5 USP13 MAD2L1 MAP2K1 UBA2 TEC CDK2 ENPP4 IGF1R EZH2 BCHE PLK1 CPPED1 DNAJB9 KIFC1 KLHL13 ETV4 ETS1 MEX3A NAB1 IRAK1 TOP2B ATP2B4
NCAPG HDIP1 CLSPN XPOT ST3GAL1 SAPCD2 SPAG9 ODF2 ADD3 GDA CAMK4 RHOBTB2 FBXO45 KIF22 WDR62 TMEM170B UGCG TICRR RBBP8 CAV1 LPP LRRC58 KLHL21 CLEC1B STMN1
ABCB6 ARHGAP19 TSC22D3 PAQR4 DNM1L ANLN TNFRSF10D BLTP3B PRKCH NFATC1 ACACA SLC39A10 JAM2 CDCA8 RFC3 PIK3AP1 ABHD6 RAB14 TTF1 GPER1 PRR11 DENND1B ATAD5 HMGN2 CENPK
HMMR THOC3 METTL9 MYO1F HTR6 SMOX MELK HMGB2 LDHA TGFBR1 PHF2 PALM2AKAP2 PLAG1 SYPL1 SLC16A3 RPL21 DCK SACK1D PRKCE TRIB3 RPL39L RAD21 SLC39A8 TPD52 SLC7A5
YME1L1 TAGAP CDKN2D CEP57 SEC61G TES FAM131A DEPDC1 SHCBP1 ITGA4 LIN54 DONSON LRIG1 POLD3 PPP1R26 INPP5F C1GALT1 CYP51A1 B4GALT5 PHACTR1 FBXO16 SEMA4D LCK DTX1 SCD
SMC3 MSMO1 CDCA5 TMOD1 NUF2 TRIQK TBC1D14 SMYD2 CHEK2 FRMD4B BUB3 RFC4 HDAC4 COG4 MCM10 KIF23 TACC3 CDK5RAP2 ADNP2 NUDCD3 CELSR2 TK1 RAB33B HADH POLR3D
CCNB1 FNDC3B FDFT1 CENPN TONSL FANCI ARSK WIPI1 MACROD1 CDC7 NCAPG2 EXOSC2 CHI3L2 PKN3 GARS1 HSPA13 FYN IKZF1 AGPAT2 RRBP1 LBR RRM2 SNX5 GINS2 INSR
TANC1 RASSF1 DMKN HIP1 SPTBN2 CCDC74A CDK1 SLC1A5 MGAT5 SLC23A1 ID3 MYO1D VSIG2 GOLM1 DVL1 JARID2 CNOT6L FAM117B UST AVL9 PRX ANP32B ACSL3 RAB31 SEPTIN7
LMBR1 ARHGAP6 DDX50 UBE2C TIMELESS LRIF1 PRKD3 IRAG2 ACVR2B EGLN1 DOCK6 USP9Y TRIB2 DIPK2A PRKCA PDE3B PRPF38B STRBP JHY TPRN DHX32 NUP85 ERCC6L FEN1 INHBE
TMED4 TMPO SIAH2 GGH PGM1 MRGBP E2F1 FOXM1 RNF138 PIGR KANK2 TUBGCP3 CENPE ABCA2 EDEM1 PPP1R3G AKAP17A HOOK2 NUSAP1 IMPA2 SELL E2F2 TMEM245 EHMT1 TSPAN14
CLDND1 TMEM97 RFC2 EXO1 CEACAM21 HELLS BNIP3 TMEM154 STARD13 RIMKLA SMCO4 RLF PPFIA4 CREB3L2 DDIT4 WDR5 RECQL4 KLHL23 MCM4 AP3S1 MEX3D NDC80 RBBP7 FKBP11 BHLHE40
KLHL8 PTPN11 MXI1 PPP2R3B ERP44 SLC4A7 GSE1 SLC15A4 TBL1XR1 ARHGEF7 UNG ATP8B2 LPGAT1 PTPRC SARAF THRA MMAB DUT CLMB DNASE1L3 SLCO4A1 CDK13 ESYT2 RUMY2 OCLN
SMARCB1 CDKN3 GLUL SSH2 CKS1B PHF19 HOMER2 AUH CHPT1 ITPR3 PTK2 TIAM2 AURKB RMND5A CBFB SFTPA2 USP1 SLC31A1 FIGNL1 PTPRS CCHCR1 PBK LIPE KCNMB3 RCAN2
ARL5B RAPGEF2 PIEZO1 RAD51 SLC25A15 UIMC1 RBPMS2 ATP2A2 GPSM2 APBB1 CYTH3 PPP1R3B MLXIP CBFA2T3 ZNF595 ARHGAP18 KIF21A GSDME GATM SCAMP5 SUN1 NCAPD3 CLIC4 PRC1 TBL2
B4GALNT1 H2AZ1 SFXN1 STOM RIOK3 MTDH KIF4A PDE4A PDPK1 TCF19 KIF20A SLPI C5 RAB11FIP4 NFIL3 CDT1 FBXO34 EEIG1 DPP4 MZT1 N4BP3 KBTBD2 HMGB1 GINS1 RAD54L
SPAG5 LONP1 NCKIPSD ANKRD28 AACS BRCA1 C9orf40 MCUR1 IVNS1ABP IGF2BP3 CAMSAP1 RRM1 MICB TREML2 ASNS PLEKHA7 PPM1L CDCA7 MYLIP KDM3A RNF125 EMC9 ALDOC NAMPT OARD1
WNT10A HMGN1 ITM2A LNPK SUV39H1 PKMYT1 ANGPTL6 FLT1 RBM15 MGAT4A CDCA2 SLC37A2 KDM5B SERPINB6 CAMK1D CDC25A PAICS PLEKHB1 SURF4 ZDHHC4 LSM4 MSL1 PELI1 PDLIM1 TWSG1
JAK1 DOK3 IDH2 CANX LARGE1 PDZD8 ASF1B DCP2 BLM CKAP5 GRPEL2 DNAJC3 TTK CHD1L NHERF1 RUBCNL CHAF1B USP37 IARS1 CKAP2L KLHL6 GTSE1 RRAGD WDFY1 PLEKHH3
UBR7 ERN1 CYP11A1 PHTF2 CDKN2C CALU FANCG TMED5 HSPA4L KIF18A FANCA KDM1A GBE1 CD109 PCLAF IDI1 EPB41 SHMT2 AMMECR1 RNF144A FBP1 KIF18B PPFIA3 GUSB CELSR1
SEPTIN3 LTF BPNT2 GRAP2 SLC3A2 AUTS2 CDCA3 HMGXB4 ELOVL7 ZWINT SAMSN1 TRIP13 SPIN4 TCF7L2 ANKZF1 TXNRD1 STXBP1 AIF1 FBXO41 CHAF1A PSAT1 STK17B SH3GLB2 PHF13 POGLUT3
PGK1 SMC4 GOLT1B HSD17B4 CDC45 SLC43A1 SKA1 ZNRF2 BUB1B RAB27A NUCB2 IPO7 PYCR1 COCH ACACB SMC1A ANKRD13A PFN2 NEK2 CD22 P3H2 ASCL1 EPB41L5 SPC24 MEGF9
FDPS PXK SGO2 STK38L GPR183 HP1BP3 ITPRIPL1 PDIA5 NUP58 BMP8B P4HA1 SLC2A5 PACSIN2 TMX1 B3GNT7 ALDH6A1 SAE1 ANKRD37 P4HB VANGL1 CENPU AK4 FAM114A1 PFKFB3 COASY
MIS18A CCNE2 FAM3C TXNIP MICAL3 GNE HSPA5 TAPT1 ECT2 LARP1B SYTL3 INAVA ANKS6 RHOBTB3 NSMCE3 GALE HMGCR PFKFB4 MAP4K4 FBXO5 BHLHA15 YPEL2 GGCT TMEM65 TNFRSF11A
CIP2A RFC5 MEF2A DBN1 PAIP2B TCF7L1 POLD2 LILRB1 LDLR TOP2A ZNF496 LRPPRC TRPS1 PEG10 CENPI PAQR8 CD55 PTPRF CENPA BNIP3L CDKN1B MASTL POGLUT2 TFDP1 MCM6
NCAPD2 GLE1 SSR3 LMNB2 INCENP KIF2C TRIM4 NAA50 CXXC1 GAS2L3 NT5C3A ZNF850 NCAPH NUCKS1 BANK1 DEPDC1B ZNF367 IMPDH1 HMGCS1 GPR160 DTL RERE GAA MCM3 OTULINL
KLF3 TM9SF3 WDR54 PPP1R13L CDC6 HTRA1 KIAA1958 CDCA7L GLO1 KIF15 CR1 OSTC LMAN1 MCM8 TUT4 GNL3 TOMM20 TOX2 ABL1 SCOC MYC YARS1 LRP5 MAPK13 MMS19
FASN CHSY1 SIAH1 CCNB2 FGFRL1 STARD3NL ARAP2 MBNL2 KATNAL1 NRROS MVD NRIP1 GSTCD PKP4 DERL3 SEL1L3 ACSF2 STX17 TMED10 CTNNAL1 IGF1 LONRF1 KYAT1 MTHFD2 INF2
PDCD7 PLK4 ERCC5 SYDE2 ASPM HJURP WEE1 GPT2 DNAJC9 HOMER1 CSGALNACT2 CDH17 SPON2 ZNF395 RAD51AP1 DSCC1 PHLPP1 MIOS NPHP4 TFRC DEK UAP1 NECTIN1 PRPS2 ALDH5A1
HPCAL1 HILPDA ZMIZ1 RIPK2 ADAM9 RMI2 IER3IP1 HPS3 LRRC59 ARG2 NDC1 STAG2 CCNA2 ZCCHC14 RNF24 KIF2A TMTC4 CREG1

Set: GSE135030 8 V 10 FLUDARABINE HUMAN
Study: GSE135030
